Gene set: Und Pd-1 Pool Predictive GSE99531 3
Species: Homo sapiens
Database: Enrichr library RNAseq Automatic GEO Signatures Human
Study: GSE99531
Set type: genes differentially expressed between conditions of a GEO RNA-seq study

Up-regulated or higher (250):
ABTB3, AC010970.2, AC244489.1, ACBD6, ADAM12, ADGRL1, ADPRM, AGPAT1, AIMP1, AL592183.1, ALDH6A1, ALG11, ARHGAP15, ARL14EP, ARL6IP4, ARRB2, ATF7IP2, ATM, AVEN, B3GNT8, BCL7C, BICRAL, BNIP1, BNIP2, BRD3OS,
C15orf61, CACNA2D2, CAMK1D, CAPN15, CARM1, CCDC66, CCDC88C, CCDC91, CCL28, CDC14B, CDC16, CDC25B, CDKN2D, CDRT15P14, CEP85L, CFAP97, CGRRF1, CHD9, CHMP3, CIRBP, COLQ, CSTP1, CTB-133G6.1, CTDSP1, CTRL,
CXorf65, DCP1B, DENND6A, DPEP2, DPH5, DRC2, DTWD1, DUSP12, DYNC2I1, DYNLT1, EAPP, EEF1B2, EIF2D, ELF2, ETAA1, EXOC6, FBXO3, FKBP11, FLOT2, FLT3LG, FOXN3, FRG1DP, FRG1EP, FRG1HP, GPR150,
GPR152, GPSM3, GTF3A, H1-3, H1-4, IL23R, INTS12, ISCA2, KAT14, KAT2A, KIF5C, KLF13, KLF9, KLHDC2, KLRB1, LENG8, LIMD2, LL22NC03-24A12.9, LTB, LTBP3, LTK, LYAR, MAN2A2, MAPKAP1, MATN2,
ME1, MFNG, MKNK1, MLLT10, MLLT6, MOAP1, MPRIP, MRI1, MSANTD3, MSX2P1, MTRES1, MYBL1, NAE1, NCBP2AS2, NHSL2, NR1D1, NR3C2, NSG1, NSMCE4A, NSUN3, NSUN5P2, ORMDL1, OXLD1, PABIR2, PABPN1,
PCED1A, PCMTD2, PDCD2, PDZD4, PET117, PFDN5, PHACTR2, PHF3, PLCB1, PLEKHG3, PLXND1, PNISR, POU2F2, PRR5, PSIP1, PSMG3, PTPMT1, PYM1, PZP, PZP2P, RAB11FIP2, RABGGTB, RABL2A, RAD17, RASGRP2,
RBM43, RCSD1, RERE, REST, REV1, RIPOR2, RNF126, RNF214, RNPC3, ROR2, RORC, RP11-156P1.2, RP11-206L10.8, RP11-23J18.1, RP11-572P18.1, RP11-574K11.31, RP11-603B24.1, RP11-665C16.9, RP13-104F24.1, RP13-104F24.3, RP4-635E18.9, RPL18A, RPL19, RPL22, RPL34,
RPL6, RPL7, RPS23, RPUSD2, RRAGB, RWDD3, SBDSP1, SBK1, SCART1, SDAD1, SETD1A, SH2B1, SH3BP5, SLC17A3, SLC4A10, SMAD3, SMIM19, SMKR1, SPDEF, SSBP3, SSBP4, STMN3, STN1, SYNE2, SYTL1,
TENM1, TGFBRAP1, THRA, THUMPD3, TLE5, TMEM203, TMEM65, TMEM91, TPBGL, TPRG1L, TRADD, TRAF3IP3, TRAV1-2, TSN, TTC22, TTC3, TTC32, TXNIP, UBE2G2, URI1, WASF2, WASH6P, WNT11, XPA, YPEL3,
ZBED5, ZBTB16, ZBTB24, ZBTB44, ZFR, ZHX1, ZNF101, ZNF22, ZNF318, ZNF32, ZNF350, ZNF394, ZNF395, ZNF43, ZNF507, ZNF544, ZNF564, ZNF639, ZNF7, ZNF766, ZNF783, ZNF880, ZNF91, ZSCAN5A, ZYG11B

Down-regulated or lower (250):
ATP1B3, ALAS1, TNFRSF1B, STAT5A, MCOLN2, VDAC1, CXCR3, CYSTM1, HACD3, MTHFD2, PELO, ABCF1, LMNA, STAT3, INSIG1, DUSP4, YPEL5, SERTAD1, NCAPH, ATP6V0D1, MAT2A, IRF7, STX11, NAMPT, MYADM,
IRF4, FASLG, MCL1, VIM, FAM53C, UBE2A, GGA2, HMGA1, TARS1, DCUN1D3, ZNF331, RGS1, TRIB1, VMP1, SLC25A33, LDLRAD4, MORF4L2, MCM6, SLC3A2, NONOP2, DUSP6, CCRL2, SAMSN1, SLC39A1, FAM177A1,
EEIG2, STK17A, FANCA, GAPDH, CREM, KCNK6, SLA, HPS5, MED29, VPS37B, ELOVL5, CCDC47, PHLDA1, NASP, LDHA, AMD1, SRP54, SNAPC1, DUSP10, HSPD1, ICOS, PAF1, ID3, CAPG, SLC38A2,
TNF, PRKAR1A, PNPLA8, ETS2, UBE2S, GCNT1, COPB2, RANBP2, DDX3X, CKS2, TNFRSF9, CRTAM, SLC7A5P1, ATP6V1B2, PHTF1, SOCS1, CDK2AP2, TNFSF9, IER5L, GPR132, REL, GABARAPL1, RELT, BRD2, AHR,
SLC7A5, SDCBP, CKAP2, SLA2, LDLR, RAB11FIP1, SRSF2, LAG3, TUBB2A, PDCL3, PNP, ZBED2, HIF1A, RNF149, PCNA, EGR2, MFSD2A, RBBP5, SRGN, TUBB4B, EZR, CDK2, NRBP1, KLHL6, TRAF1,
NAA50, PTGER4, STARD7, HSPH1, SCO2, ATP6V1A, ARHGAP9, TFRC, SLC2A3, SLC6A6, FGFR1OP2, SLC25A44, ITM2C, PTP4A1, TXNDC15, H2AX, TBCD, ETNK1, GLA, RGCC, TYMP, ZNF410, RAB8B, IL21R, ARMCX3,
RBBP8, PARP14, CTPS1, RELB, HNRNPAB, PPP1R15B, ZFP36, NUDT4, NDEL1, OTULIN, C14orf119, PTPN22, CORO1C, JPT1, KDM6B, TM9SF1, ZC3H12D, PLEKHG2, SKIL, SDF2, EIF4A3, P2RY10, CCR7, TOP1, DYNLL1,
NR4A3, NANS, OASL, SOAT1, SLBP, NEU1, FOS, ZFAND5, TSPYL2, NR4A1, RAB10, JMJD6, ADGRE5, BIRC2, ARF4, YWHAE, KPNA2, GLUL, HYCC1, RBM4B, HPSE, RASGEF1B, TPI1, NR4A2, TUBA4A,
SMG1P2, RHOH, PRMT9, CDKN1A, PLCG2, IVNS1ABP, SAT1, BCL3, CHORDC1, BIRC3, CD200R1, SLC16A1, RALA, IFRD1, GTPBP1, LAP3, SCD, RILPL2, MIDEAS, RHEB, ATG101, DNAJA1, NFKB2, HNRNPF, SLC1A5,
YIPF5, XCL2, WSB1, ODC1, LMNB1, TUBA1B, SLFN11, RRP12, EZH2, DCAF12, HSPA8, SYT11, ZC3H12A, CTNNAL1, SERPINB9, SH2D2A, TPM4, SLC5A3, TGIF2, CDK16, BCL2L11, SYAP1, PGK1, TOB2, TLE3
